Organism: Homo sapiens
Source: Harmonizome dataset CMAP Signatures of Differentially Expressed Genes for Small Molecules
Set type: small molecule perturbation
Association: gene-small molecule associations by differential expression of gene following small molecule perturbation
Measurement: gene expression by microarray

Increased expression (99):
- ADORA1 (adenosine A1 receptor)
- AHCYL2 (adenosylhomocysteinase like 2)
- AHNAK2 (AHNAK nucleoprotein 2)
- APBA2 (amyloid beta precursor protein binding family A member 2)
- APOM (apolipoprotein M)
- ARTN (artemin)
- ATF3 (activating transcription factor 3)
- ATN1 (atrophin 1)
- B4GALT4 (beta-1,4-galactosyltransferase 4)
- BBC3 (BCL2 binding component 3)
- BHLHE40 (basic helix-loop-helix family member e40)
- BMP2K (BMP2 inducible kinase)
- CALCOCO1 (calcium binding and coiled-coil domain 1)
- CBFA2T2 (CBFA2/RUNX1 partner transcriptional co-repressor 2)
- CBX7 (chromobox 7)
- CDKAL1 (CDKAL1 threonylcarbamoyladenosine tRNA methylthiotransferase)
- CHKB (choline kinase beta)
- CLCN2 (chloride voltage-gated channel 2)
- COX6A2 (cytochrome c oxidase subunit 6A2)
- CYP3A4 (cytochrome P450 family 3 subfamily A member 4)
- DDIT4 (DNA damage inducible transcript 4)
- DLGAP2 (DLG associated protein 2)
- DOCK5 (dedicator of cytokinesis 5)
- DOK4 (docking protein 4)
- DUSP2 (dual specificity phosphatase 2)
- DUSP4 (dual specificity phosphatase 4)
- EGR1 (early growth response 1)
- EIF5 (eukaryotic translation initiation factor 5)
- FASTKD2 (FASTK mitochondrial RNA regulator 2)
- FOS (Fos proto-oncogene, AP-1 transcription factor subunit)
- FOSL1 (FOS like 1, AP-1 transcription factor subunit)
- GEM (GTP binding protein overexpressed in skeletal muscle)
- GP6 (glycoprotein VI platelet)
- GPRASP3 (G protein-coupled receptor associated sorting protein family member 3)
- GRB10 (growth factor receptor bound protein 10)
- GRIK5 (glutamate ionotropic receptor kainate type subunit 5)
- GRTP1 (growth hormone regulated TBC protein 1)
- H2AC14 (H2A clustered histone 14)
- HIVEP2 (HIVEP zinc finger 2)
- HMOX1 (heme oxygenase 1)
- HRK (harakiri, BCL2 interacting protein)
- ID3 (inhibitor of DNA binding 3)
- ID4 (inhibitor of DNA binding 4)
- IFT140 (intraflagellar transport 140)
- IL15RA (interleukin 15 receptor subunit alpha)
- INSIG1 (insulin induced gene 1)
- IQSEC2 (IQ motif and Sec7 domain ArfGEF 2)
- IRF1 (interferon regulatory factor 1)
- IRF9 (interferon regulatory factor 9)
- IRS2 (insulin receptor substrate 2)
- JUN (Jun proto-oncogene, AP-1 transcription factor subunit)
- KAZN (kazrin, periplakin interacting protein)
- KLF2 (KLF transcription factor 2)
- KLF6 (KLF transcription factor 6)
- KLHL26 (kelch like family member 26)
- LHX2 (LIM homeobox 2)
- LPCAT3 (lysophosphatidylcholine acyltransferase 3)
- LY6G6C (lymphocyte antigen 6 family member G6C)
- LYRM9 (LYR motif containing 9)
- MAFF (MAF bZIP transcription factor F)
- MBP (myelin basic protein)
- MYCL (MYCL proto-oncogene, bHLH transcription factor)
- NDRG1 (N-myc downstream regulated 1)
- NOP16 (NOP16 nucleolar protein)
- NOX1 (NADPH oxidase 1)
- NPTX1 (neuronal pentraxin 1)
- NR4A1 (nuclear receptor subfamily 4 group A member 1)
- OASL (2'-5'-oligoadenylate synthetase like)
- PACS1 (phosphofurin acidic cluster sorting protein 1)
- PDK2 (pyruvate dehydrogenase kinase 2)
- PDLIM7 (PDZ and LIM domain 7)
- PHKA2 (phosphorylase kinase regulatory subunit alpha 2)
- PHLDA1 (pleckstrin homology like domain family A member 1)
- PLCB1 (phospholipase C beta 1)
- PODNL1 (podocan like 1)
- PODXL2 (podocalyxin like 2)
- PPIL2 (peptidylprolyl isomerase like 2)
- PPP1R37 (protein phosphatase 1 regulatory subunit 37)
- PRDX2 (peroxiredoxin 2)
- RAD52 (RAD52 DNA repair protein)
- RBFOX2 (RNA binding fox-1 homolog 2)
- RGS12 (regulator of G protein signaling 12)
- RPAP2 (RNA polymerase II associated protein 2)
- SHANK2 (SH3 and multiple ankyrin repeat domains 2)
- SLC7A11 (solute carrier family 7 member 11)
- SMAD3 (SMAD family member 3)
- SPRY2 (sprouty RTK signaling antagonist 2)
- ST20 (suppressor of tumorigenicity 20)
- TBC1D30 (TBC1 domain family member 30)
- TBXA2R (thromboxane A2 receptor)
- TFPI (tissue factor pathway inhibitor)
- TLE4 (TLE family member 4, transcriptional corepressor)
- TMEM63A (transmembrane protein 63A)
- TNFAIP3 (TNF alpha induced protein 3)
- TTC23 (tetratricopeptide repeat domain 23)
- UBOX5 (U-box domain containing 5)
- USB1 (U6 snRNA biogenesis phosphodiesterase 1)
- USP34 (ubiquitin specific peptidase 34)
- ZNF573 (zinc finger protein 573)

Decreased expression (99):
SPIDR, FGD6, TMEM209, GAB2, MCOLN1, CGREF1, XPNPEP3, BICRA, RBL1, IRAK4, ZNF106, COQ6, LGR4, POLD1, FAM30A, PRRG4, IGFBP6, EMSY, KLF11, SALL2, CCNT1, EIF2AK2, NRSN2, CAMKMT, RPAP1,
ERMAP, VPS33A, FAM131A, DNM1, AGPAT3, LCP1, SLC27A6, ADRA2C, ABCB7, RNF2, PRR15L, PMM1, LOC202181, METTL25B, SUV39H2, IL17RA, MUM1, PBLD, GRB7, OCLN, CRABP1, SHPK, SFXN1, DCAF17, COX16,
ATP8B2, APOD, SH2D4A, GABPA, URB2, METTL8, MACO1, ZKSCAN3, TRIM25, GUF1, BBS1, SCUBE2, PRMT7, SLC41A3, GPRC5C, CPTP, SUZ12P1, SECISBP2, KAT2B, LAMA3, EYA2, GPRASP1, PPL, P2RY2, SCD5,
PGGT1B, MYO1E, MGC12488, TRAPPC14, PTCD1, NUDT13, LYPLA2P1, H4C4, TUBGCP5, PLEKHO1, RHPN1-AS1, GFOD1, TPCN1, CENPT, KAT7, RAPGEF6, ZNF516, TUBA3D, ZW10, USP5, TFAP4, ABHD14A, OPA3, ACAD8

Gene set: pimethixene-7426
